# CPC002 PC3 24H-parthenolide-10.0

Organism: Homo sapiens
Source: Enrichr library LINCS L1000 Chem Pert
Set type: genes differentially expressed after treatment with a drug or compound
Resource: https://clue.io/

Up-regulated or higher (73):
- CEP97 (centrosomal protein 97)
- BRCC3 (BRCA1/BRCA2-containing complex subunit 3)
- FUT1 (fucosyltransferase 1 (H blood group))
- PTK2B (protein tyrosine kinase 2 beta)
- HOXA11 (homeobox A11)
- SYNGR3 (synaptogyrin 3)
- CDHR1 (cadherin related family member 1)
- WSB2 (WD repeat and SOCS box containing 2)
- ADRA1A (adrenoceptor alpha 1A)
- ILK (integrin linked kinase)
- GHR (growth hormone receptor)
- ATP6V1E1 (ATPase H+ transporting V1 subunit E1)
- ERLIN1 (ER lipid raft associated 1)
- ABCA1 (ATP binding cassette subfamily A member 1)
- CTTN (cortactin)
- AAK1 (AP2 associated kinase 1)
- OXA1L (OXA1L mitochondrial inner membrane insertase)
- TP53 (tumor protein p53)
- ABCC3 (ATP binding cassette subfamily C member 3)
- ARHGEF3 (Rho guanine nucleotide exchange factor 3)
- BCR (BCR activator of RhoGEF and GTPase)
- IFNA2 (interferon alpha 2)
- AP3S2 (adaptor related protein complex 3 subunit sigma 2)
- NOSIP (nitric oxide synthase interacting protein)
- HLF (HLF transcription factor, PAR bZIP family member)
- PRPF18 (pre-mRNA processing factor 18)
- GRN (granulin precursor)
- DTL (denticleless E3 ubiquitin protein ligase adapter)
- HDC (histidine decarboxylase)
- EPHX2 (epoxide hydrolase 2)
- C11ORF48
- ASMTL (acetylserotonin O-methyltransferase like)
- DCUN1D4 (defective in cullin neddylation 1 domain containing 4)
- GLO1 (glyoxalase I)
- WNT7A (Wnt family member 7A)
- HEBP1 (heme binding protein 1)
- POLD4 (DNA polymerase delta 4, accessory subunit)
- CCND2 (cyclin D2)
- CACNA1D (calcium voltage-gated channel subunit alpha1 D)
- GADD45B (growth arrest and DNA damage inducible beta)
- TM2D3 (TM2 domain containing 3)
- TATDN2 (TatD DNase domain containing 2)
- RAD50 (RAD50 double strand break repair protein)
- KBTBD2 (kelch repeat and BTB domain containing 2)
- FAM149B1 (family with sequence similarity 149 member B1)
- EI24 (EI24 autophagy associated transmembrane protein)
- SGF29 (SAGA complex associated factor 29)
- TAF1A (TATA-box binding protein associated factor, RNA polymerase I subunit A)
- AKAP9 (A-kinase anchoring protein 9)
- ALDOB (aldolase, fructose-bisphosphate B)
- ADCY2 (adenylate cyclase 2)
- KHSRP (KH-type splicing regulatory protein)
- CCL5 (C-C motif chemokine ligand 5)
- AHNAK (AHNAK nucleoprotein)
- P4HA2 (prolyl 4-hydroxylase subunit alpha 2)
- HLTF (helicase like transcription factor)
- BCL7C (BAF chromatin remodeling complex subunit BCL7C)
- DUSP22 (dual specificity phosphatase 22)
- SNHG20 (small nucleolar RNA host gene 20)
- XPNPEP2 (X-prolyl aminopeptidase 2)
- NKAPD1 (NKAP domain containing 1)
- HOXB8 (homeobox B8)
- CACFD1 (calcium channel flower domain containing 1)
- APOE (apolipoprotein E)
- GDI2 (GDP dissociation inhibitor 2)
- SMC1A (structural maintenance of chromosomes 1A)
- GPR65 (G protein-coupled receptor 65)
- ATP1A1 (ATPase Na+/K+ transporting subunit alpha 1)
- CBLL1 (Cbl proto-oncogene like 1)
- ADH5 (alcohol dehydrogenase 5 (class III), chi polypeptide)
- FAM107A (family with sequence similarity 107 member A)
- COL1A1 (collagen type I alpha 1 chain)
- EHMT1 (euchromatic histone lysine methyltransferase 1)

Down-regulated or lower (61):
- ADRB3 (adrenoceptor beta 3)
- AFF1 (ALF transcription elongation factor 1)
- AHCYL2 (adenosylhomocysteinase like 2)
- ALDH7A1 (aldehyde dehydrogenase 7 family member A1)
- ALDH9A1 (aldehyde dehydrogenase 9 family member A1)
- ALDOA (aldolase, fructose-bisphosphate A)
- ALG12 (ALG12 alpha-1,6-mannosyltransferase)
- AMPH (amphiphysin)
- ASB4 (ankyrin repeat and SOCS box containing 4)
- BHLHE40 (basic helix-loop-helix family member e40)
- CACNB1 (calcium voltage-gated channel auxiliary subunit beta 1)
- CAPN3 (calpain 3)
- CCDC91 (coiled-coil domain containing 91)
- CDC14B (cell division cycle 14B)
- CEP68 (centrosomal protein 68)
- CLEC1B (C-type lectin domain family 1 member B)
- CLU (clusterin)
- CNOT3 (CCR4-NOT transcription complex subunit 3)
- CNOT4 (CCR4-NOT transcription complex subunit 4)
- CNOT8 (CCR4-NOT transcription complex subunit 8)
- CPOX (coproporphyrinogen oxidase)
- CR2 (complement C3d receptor 2)
- DDR2 (discoidin domain receptor tyrosine kinase 2)
- DGCR6L (DiGeorge syndrome critical region gene 6 like)
- DNASE2 (deoxyribonuclease 2, lysosomal)
- ENSA (endosulfine alpha)
- EPRS1 (glutamyl-prolyl-tRNA synthetase 1)
- ETF1 (eukaryotic translation termination factor 1)
- EXOSC2 (exosome component 2)
- GCG (glucagon)
- HOOK2 (hook microtubule tethering protein 2)
- IFI44L (interferon induced protein 44 like)
- IFT81 (intraflagellar transport 81)
- IL12A (interleukin 12A)
- IL1R1 (interleukin 1 receptor type 1)
- INHBE (inhibin subunit beta E)
- ITCH (itchy E3 ubiquitin protein ligase)
- ITPR1 (inositol 1,4,5-trisphosphate receptor type 1)
- LPCAT4 (lysophosphatidylcholine acyltransferase 4)
- MCTP1 (multiple C2 and transmembrane domain containing 1)
- MIA2 (MIA SH3 domain ER export factor 2)
- NAV2 (neuron navigator 2)
- NRP1 (neuropilin 1)
- NRSN2 (neurensin 2)
- NUP133 (nucleoporin 133)
- OR7A5 (olfactory receptor family 7 subfamily A member 5)
- P2RY2 (purinergic receptor P2Y2)
- PATJ (PATJ crumbs cell polarity complex component)
- RADX (RPA1 related single stranded DNA binding protein, X-linked)
- RRN3 (RNA polymerase I transcription factor RRN3)
- TAX1BP1 (Tax1 binding protein 1)
- TMEM106C (transmembrane protein 106C)
- TMEM94 (transmembrane protein 94)
- TRIM2 (tripartite motif containing 2)
- UCP3 (uncoupling protein 3)
- ZNF783 (zinc finger protein 783)
- ZNF787 (zinc finger protein 787)
- ZNF79 (zinc finger protein 79)
- ZNHIT2 (zinc finger HIT-type containing 2)
- ZNHIT3 (zinc finger HIT-type containing 3)
- ZNHIT6 (zinc finger HIT-type containing 6)
